Set: CRCGN014_HEPG2_24H:O17
Species: Homo sapiens
Database: Harmonizome dataset Carcinogenome Chemical Perturbation Carcinogenicity Signatures
Description: methenamine 39.8 um perturbation at 24 h in HEPG2 (Carcinogenome)
Set type: small molecule perturbation
Association: gene-small molecule perturbation associations by differential expression of gene following small molecule perturbation
Measurement: gene expression by L1000 assay

Increased expression (11):
- HERC6 (HECT and RLD domain containing E3 ubiquitin protein ligase family member 6)
- ABCC5 (ATP binding cassette subfamily C member 5)
- LCN2 (lipocalin 2)
- EPN2 (epsin 2)
- RRS1 (regulator of ribosome synthesis 1)
- ABHD4 (abhydrolase domain containing 4, N-acyl phospholipase B)
- ABHD6 (abhydrolase domain containing 6, acylglycerol lipase)
- IKBKE (inhibitor of nuclear factor kappa B kinase subunit epsilon)
- IKZF1 (IKAROS family zinc finger 1)
- GARRE1 (granule associated Rac and RHOG effector 1)
- PPP2R5E (protein phosphatase 2 regulatory subunit B'epsilon)

Decreased expression (12):
CD320, CDC20, LDHD, IARS2, CHMP4B, TLCD3A, RGS2, SLC7A5, TLR4, ATP6V1D, ECD, LSM5
